Organism: Homo sapiens
Source: Enrichr library RummaGEO DrugPerturbations 2025
Set type: genes differentially expressed after treatment with a drug or compound
Resource: https://rummageo.com/

Up-regulated or higher (377):
CXCL3, CADM1, FAM50A, SERTAD1, RTN4, SELE, PHLDA3, ESRRA, SDF4, GPSM3, EPS8L2, SYNGR2, TNFAIP1, KPNA1, PTGES2, SPAG7, KRT10, PIERCE2, RHBDD2, TOM1, MIF4GD, TRAF4, MMRN1, SEPHS2, AMDHD2,
GPR155, CTBS, ABCG4, MN1, SAV1, UBE2F, IER2, GPR108, CLTB, TMEM8B, NEU4, DOLK, SOX4, PLAU, CMTM3, PXT1, SESN2, TUBA1A, A4GALT, VPS33B, RNF10, ARPC2, CHORDC1, CD70, SMOX,
WDR13, ABCD2, ZNF365, FYRD1, C19orf53, GADD45A, RTL8C, VWCE, PINK1, SESN1, UBE2S, GNG11, LSM1, CC2D1B, C1orf116, MAPKAPK2, XPC, ANKRD29, CAPN1, RNF25, SERPINB10, CAPNS1, PSMB8, SMOC2, KRT27,
CCM2, MARK3, SNX18, PI4K2A, DNAJB6, CYSTM1, STC2, NDUFAF6, AP1S1, NSMF, ID2, CDPF1, TRIM22, DUSP3, ARL6IP5, ITPKC, NAB2, TP53INP1, NTN1, MAFB, SLC52A2, KDSR, ZBTB7A, ISCU, GATA2,
CDK5R2, APOBEC3H, RAP1B, H4C15, SLFN12, UNC93B1, VPS18, MAPRE3, BLOC1S2, PLEKHB1, FLNC, LY6D, TIGAR, SEC61B, LTBR, CYTH4, TAX1BP1, EPYC, PLXNB2, FADD, EPOR, GNPTG, SGPP1, FBXW5, GNB1,
SIGLEC14, WDR1, WDR45, LRPAP1, GZMM, GNG2, PGAP6, DGKG, CA3, ATG101, ANGPT4, CCDC107, ARPC1B, CATSPERD, LIF, PPP4R3A, ANXA7, ZDHHC1, TMEM38A, HABP4, CDC20, B2M, FIBCD1, EPHB4, CLPP,
H1-2, H2BC5, RNF19B, CAB39, VASP, PRAMEF1, TAF13, UBE2D2, MXD4, ZNF513, LRWD1, SLC66A1, PIAS4, LAMTOR1, ZNF385A, CYP3A7-CYP3A51P, EDA2R, HCN4, BAX, ARL14, PDCD6, SRXN1, ZNF706, SIL1, DDB2,
SCRIB, FDXR, UQCRFS1, OCIAD2, STK11, MAP7D1, OPLAH, RPS27L, ZBTB7B, TMEM250, TSSC4, COQ10B, CDR2L, SERTAD3, IFIT1, SPSB2, ZAN, MMP24OS, PLTP, ETFRF1, RIN1, TMEM9B, TRIM8, SLC6A8, ZNRF1,
P2RY14, VTI1B, AEN, HYAL2, ATP6V1G1, KCTD13, CFAP298-TCP10L, RAMP1, ARF5, GAS6, UBE2M, AKIRIN1, RAB3IL1, BATF3, CDC34, ANXA3, AP4B1, IER5, ACADVL, CTBP1, SLC12A4, CYFIP2, ADAMTS13, TMEM229B, DHRSX,
KRT17, SLC6A12, EPHX1, SOX8, SMIM3, TRAPPC14, TSPYL1, CLIC2, SPNS2, PPP1R16A, UBTD1, RDH10, MARK4, ACYP2, GAS2L1, NECAP2, CTXN1, REEP2, INKA2, SV2B, TSPAN8, CCNG1, GRINA, ARID3A, RRM2B,
RABGGTA, RAP2B, G6PC3, GET4, BBC3, VAMP3, APOE, TNFRSF10B, NHLH2, ISG20, YPEL5, JHY, HRAS, RAB5C, SULT1A3, MDFI, ATP6AP2, CR1, ARL8A, ATP6V0D1, EFNB1, SCML1, FLYWCH1, FRMPD2, MDM2,
STX4, MEF2D, SH3BGRL3, GYG1, PSTPIP2, PPM1D, PCDHA11, GPHN, DRD5, C6orf141, RNF115, MUC19, WDR55, LYPLA2, CD68, NME1-NME2, CES2, TOLLIP, CHMP2A, TPRG1L, RHOQ, GPNMB, IGFBP6, SCAF1, MIDN,
SHC1, PLSCR3, TRPM4, ANXA1, LRCH2, SNAP23, UBALD1, PRR13, CAPN8, HPS1, GADD45G, CDV3, ADTRP, ZFAND3, BBLN, SUSD6, CABP5, EVA1C, GNB2, ATP6V1E1, SOCS1, CYGB, ZMAT3, PHPT1, KPNA7,
CTSO, FBXO22, IL5RA, TERB2, HAS3, TIGD2, BEX4, TOB1, KCND1, FBXW7, CDH19, DDA1, FNDC4, TNFSF9, ERICH5, B3GNT4, SLC30A1, TNFRSF10D, TCEA3, PLK3, HMOX1, HS3ST4, GPX1, NINJ1, YWHAG,
PIK3R3, NECTIN4, CARD19, S100A6, ATOSB, TRIAP1, TOR1A, DNAJB5, YWHAZ, SPATA18, DRGX, TMEM115, FLAD1, SHISA4, BAG3, RNF187, BBS12, DCP1B, ITM2C, STK40, PHOSPHO1, KLF2, LRFN4, B3GNT9, RHOC,
PNCK, PIDD1

Down-regulated or lower (423):
BDP1, CPAP, MTAP, RRM1, ZNF891, CCDC14, DAAM1, TTLL10, CENPF, RDX, NUP205, EPB41L2, XPO7, SNX5, NUSAP1, FUBP1, DHX9, IKZF2, PRKDC, MIS12, CNTRL, NCOA2, HNRNPH1, ELOVL2, DDX6,
AGO1, LIN54, CEP152, SEPTIN11, NASP, FZD4, DDX11, MNS1, TPR, PAX6, H2AC4, OGT, DSN1, FANCI, CCNF, ZNF738, TTC3, HMGN4, KNTC1, BOD1L2, PMPCB, NSD2, SGCE, CDCA7, ARPIN-AP3S2,
PHYHIP, TIMELESS, RBL1, MCM10, RACGAP1, PCYOX1L, PIBF1, DOCK1, PARP1, LDLRAD4, SQLE, MAT2A, SOX6, SF3B3, CCIN, TICRR, ZFAND1, MCM4, BLM, SKA1, FDFT1, HOMER2, MCM3, LMLN, KIAA1143,
ARL6IP1, POLR1A, H2AC20, MBNL1, WDR86, UXT, ZGRF1, HAUS5, AIF1L, CLIC4, MCM5, NDC1, GFPT1, PUM2, RASSF2, FAM111B, PHTF2, CNOT1, MSH6, NCAPD2, PMEL, CSTF2T, RBM5, MED23, ACACA,
DENND11, E2F2, MSMO1, FOXP1, EIF2AK1, PRKD3, ZNF211, MTHFD1, NAGA, KIF11, POLD1, G3BP1, SKA3, TANC2, NFIA, NCAPD3, ATAD2, GLI2, SLC10A7, ACSS2, ZNF660, E2F8, CHAF1A, ZNF117, LYPD4,
BRWD3, SLC39A9, PTER, GRK3, DDX17, CBX5, ATRX, CPNE3, CNOT9, CRIP3, WDR76, RRM2, GTF2H2, FANCG, DMTF1, GPR176, SMC1A, ADNP, LRIF1, LTN1, SSRP1, POGLUT3, MCM8, ADPGK, ZWINT,
SYNE2, LBR, TMEM254, ACOX3, MEIS1, MTR, PLXND1, NRM, SUPT16H, VCL, DMXL2, TTK, MORC3, EMP2, MKI67, ZNF614, ZNF84, TTF2, CTPS2, CDC45, KIAA0586, CLSPN, SKIC3, ITSN1, SCD,
FBXO5, GINS2, DEK, C2CD5, SLC19A1, DENND4A, EME1, SREK1, PMEPA1, USP37, ITGB3BP, ACLY, NSDHL, KIF26A, TCTN2, CASP2, POLD2, ZNF180, NOLC1, SREBF2, ZNF22, ENOSF1, MCM7, NUP160, CEP350,
RBBP4, DCAF1, NCAPG, MGAT4A, POLA2, GUCY2D, NF1, FCRLB, TCTN3, EXO1, MYH10, INCENP, MSH2, GLCE, INSYN2B, KIF27, ECT2, PRR15L, LZTFL1, ABAT, NYNRIN, RNF112, RMI1, LIFR, MGA,
NBPF1, CHEK1, LRP5, PRRT1B, GINS1, RNF141, MBOAT1, NUDT21, ZNF367, JADE1, DNMT1, GPD2, FANCA, ERV3-1, TUBB, NCAPH, TNNI3, KLF12, DHDDS, ZMYM3, CNN3, MVD, MBD4, CAND1, ANAPC1,
H2AZ2, CCDC15, CMTM4, TMEM82, LNPEP, ZNF585A, FIGNL1, LUC7L3, CKAP5, PEG10, C1orf185, LGR5, MVK, MXD3, RAB33B, DYNC2H1, CENPK, CDK5RAP2, FAM168A, CEP250, SEPTIN8, MCM6, PSD3, MDN1, CHD1,
PNISR, FANCD2, THOC2, DEPDC5, MTUS2, CDCA5, PBRM1, NSD3, COL2A1, SOX17, IL1A, XRCC2, FKBP5, SRSF6, MYO5C, PUS7L, SMC5, PHF6, DHFR, DDAH1, SMC4, DHX40, FN3KRP, TUT4, PLA2G3,
FANCC, SHPRH, DTL, ZNF600, ATXN7L3B, PFAS, HMGCS1, CDC7, PHIP, SASS6, DSEL, SEC23A, DHCR24, FBXO3, GEN1, UTP20, NT5DC2, SLC22A2, TTC17, ACBD7, PSIP1, MCF2L, EIF4EBP2, BUB3, PCOLCE,
SLC9A7, SMCHD1, HELLS, CSTF1, ELP4, MRE11, JRK, SLC25A40, PLK4, HACD3, CAPRIN1, STK39, FOXO3B, TNKS, KDELR2, CREBZF, EPHA4, WDHD1, AQR, BUB1, DCP2, SYNM, UNG, TEX10, NNT,
CGGBP1, POLK, PAPOLA, FAM53B, CDK2, CDC6, SOAT2, KIZ, UBA7, ACIN1, HMGCR, SUPT20H, RNF144A, TIPIN, DNA2, ARHGAP11A, EDRF1, TOPBP1, UBE4A, CREB3L2, MMS22L, KIFC1, PALS1, ZNF236, FBF1,
ARL2BP, E2F7, DLAT, RBMX, RTKN2, SMARCAD1, NPAT, RFC4, PCSK9, UNC119B, CYP51A1, CTDSPL2, OFD1, TRMT11, RAD51AP1, GPR19, ZNF345, TNPO1, CASP8AP2, UPF2, TGFBR3, KNL1, ERCC6L, ZWILCH, TCF19,
CEP192, AKAP9, VPS13A, INTS8, U2SURP, EDA, INVS, RTTN, CHEK2, MCCC1, UHRF1, RAD54B, NUCKS1, SNRNP48, NUP107, MRC2, XKR5, ZNF845, WASF1, TOP2A, CNTLN, OR11H2, ARSI

Gene set: GSE146687 2 V 3 ERIBULIN HUMAN
Study: GSE146687
